THRA
Homo sapiens, Harmonizome dataset CM4AI KOLF21J CRISPRi Gene Perturbation Atlas

thyroid hormone receptor, alpha. The protein encoded by this gene is a nuclear hormone receptor for triiodothyronine. It is one of the several receptors for thyroid hormone, and has been shown to mediate the biological activities of thyroid hormone. Knockout studies in mice suggest that the different receptors, while having certain extent of redundancy, may mediate different functions of thyroid hormone. Alternatively spliced transcript variants encoding distinct isoforms have been reported. [provided by RefSeq, Jul 2008] (NCBI Entrez Gene Database, 7067)

Set type: gene perturbation
Association: gene-gene perturbation associations by differential expression of gene A following perturbation of gene B
Measurement: gene expression by RNA-seq

Increased expression (203):
TBX21, COLEC10, SLC26A9, SDR9C7, SLC46A2, MTDH, DNASE1L3, MGAM2, CASP4, FGF23, NKAPL, RAET1E, CETN1, MS4A6E, CFHR3, TMPRSS11F, CD274, TSHB, TNFRSF13B, TM4SF20, TNFSF15, PERM1, LRRC66, TREML2, FAM216B,
MYO1A, SPACA5, SPACA4, RNF39, ITIH6, PNOC, MLNR, MUC5B, CD300A, SIGLEC1, RSPO1, GPR22, ADAD2, C1orf141, KHDC3L, PRR29, GRXCR1, LNC-LBCS, ADGRG3, KRT80, SMLR1, OR1C1, RAB36, ZNF441, VSIG2,
VSIG8, ARX, HAO2, C1orf232, ARMH2, ODAPH, CBY2, H2AP, CALHM5, GMCL2, ACP3, GATA2, HNF1A, LTF, CCDC92, ZIC4, MRPL2, CIROZ, OR8D4, TRIM67, ZBTB16, ZBTB12, ADGRG1, GDF10, ASIC4,
NPIPB8, GSC, EXOC3L1, SPDYC, PRR18, KCNT1, SLC45A2, PCDHA7, CYP17A1, F2RL2, EDN3, IGF2, ASTL, PRPH, SAMD7, ITGA10, ALAS2, HSF4, AMN, TPPP2, DMTN, ANKRD13C, ARR3, RUFY4, LCT,
FBXO40, ZNF541, MAMLD1, C22orf42, CYP1A1, NOX1, C2CD4D, CTAGE9, CXCR6, CCL15, AQP9, KCNS1, IL1A, CERKL, CST1, SLC22A24, AGR2, WDFY4, SUN1, CGN, TSPAN16, CASQ2, PSG11, GJB6, GBX2,
PHACTR3, CEACAM20, MS4A12, CFI, AKR1B15, MRGPRX3, PITX2, PITX1, CHTF8, FOXF2, FUT5, MT1A, PENK, GPR65, SYNGR4, ADGRF5, SLC6A20, NKX6-2, ITPKA, TRPM1, TH, NACC2, DUSP9, TMPRSS5, CYGB,
SCG5, CRTC2, IFFO2, ZNF491, FECH, FMO2, MAGEB17, LIPH, EIF2S3B, UBR3, MCRS1, TCEAL4, SFXN4, PABPC4L, PODXL2, FAM161B, SLC22A14, GOLGA6L4, KIAA0408, ZFPM1, SLC7A14, C1orf202, CCDC125, ANGPTL7, ERCC2,
DNASE1, ARGLU1, KTN1, HS3ST3B1, KCTD9, RPL41, GARRE1, TANK, RECQL, MAN2B2, SLC30A8, STK33, FER1L6, TRIM11, ARHGAP11B, RDH5, AKAP13, APOO, TBC1D16, MEGF10-DT, ATPSCKMT, SLC1A1, ATXN7, CCDC112, MGRN1,
DYNC2I1, SHQ1, ITGAE

Decreased expression (79):
EVI2B VIM FGF4 XKRX TMEM70 LHFPL6 PCSK1 BNIPL EEF1AKMT1 ARAP3 ORC2 ZAN PSMA8 TGM1 MMP10 NRGN KCNG2 TMEM184A ANKRD18A SLC35G5 GALR3 PSCA ADGRE3 COL20A1 YY2
ACTR3C OR56A4 WFDC1 IL21R NPBWR1 P2RY13 FGR TBC1D3L AKR7A3 ERICH6 CFAP52 IHO1 FAM133A SCN11A TCP1 MTRF1 SPOUT1 EPB41L4A TACC1 PDCD5 STPG1 SURF1 RAMP3 P2RY14 CHCHD6
CMTM3 IL17RD HYDIN SLCO2A1 C17orf113 NCAN NOX3 G3BP1 ZNF284 SNAP29 RAB22A GPX2 FAM120B OGFOD1 ASB7 PSMA5 TUSC3 ANGEL2 MT1H ZBTB9 TPO C1orf116 ADAMTS15 STOX1 FABP5
DNAJC16 RAB11A SCP2 LCLAT1
